# 28d CMA

Organism: Rattus norvegicus
Source: Enrichr library TG GATES 2020
Set type: genes differentially expressed in rat or human cells and tissues after a compound
Resource: https://toxico.nibiohn.go.jp/english/

Genes (351):
Stn1, C11h21orf91, Tcf19, Smpdl3b, Cryl1, Prss32, Tmem248, Nectin3, Aurkb, Ugdh, Gpnmb, Ssr4, Acot9, Lepr, Mapt, Tmem184c, Rbp7, Zwint, Cops7b, Sult2a6, Echdc1, Ptgr1, Akr1c3, Slc17a3, Mki67,
Rnd1, Ptprs, Acot1, Bcl3, Phtf2, Pafah1b1, Oplah, Mterf2, Abcc4, Art3, Rb1, Nol3, Ssr1, Abcc3, Unc5b, Pla2g6, Bco1, Apol9a, Hddc3, Sec11c, Herpud1, Ier2, Rt1-ec2, Mmp14, Grb10,
Dnajc3, Mcm6, Mad2l1, Slc13a3, Mnd1, Zfp90, Top2a, Aurka, Gpx2, Csrp2, Serpina7, Lgals3, RT1-Ba, Hspb1, Aqp7, Slc4a4, Pcna, Inhbe, Bspry, Sdf2l1, Pdia3, Npdc1, Pclaf, Slc7a1, Ssr2,
Nox4, Cmya5, Zdhhc2, Isyna1, Gpatch4, Sri, Bub1, Obp3, Rexo2, Akr1c1, Serp1, Agpat3, Mgst2, Rbp1, Gosr2, Foxp2, St8sia1, Tob2, Reep6, Lrp5, Fgfr4, Ptprm, Hyou1, Cnpl, Ptprd,
Cryab, Shb, Ugt2b34l1, Slc2a5, Tppp, Josd2, Pla2g12a, Adam15, Phlda3, Bcl6b, Mmp12, Gmds, Rft1, Pik3c2g, Cd276, Id4, Ctps2, Ca1, C4bpb, App, Slc13a4, Ephx1, Vnn1, Dennd2d, Inmt,
Ctsl, Cxcl14, Nusap1, Slc44a4, Inhbc, GM13377, Hmmr, Irak1, Me1, Ablim3, Nupr1, Akr1b15, Sgcb, Mt2, Dlgap1, Ccl21, LOC501038, Prodh1, Sil1, S100g, Ugt2b7, Smpd3, Rtn4ip1, Msi2, Tceal9,
Vldlr, Atoh8, Cav2, Ugt2b1, Prkcz, Cyp3a9, Slc34a2, Ctps1, Efna5, Ddost, Agxt, Trib3, Ccdc125, Il33, Ddit3, Neurl3, Rgs5, Smim22, Hid1, Spin2b, Slco1b2, Dpyd, LOC102550606, Arsb, Thnsl2,
Slc1a2, Ska1, Cox6a2, Plaat3, Srxn1, Eepd1, Dctn1, Trabd, Trim47, Dhdds, Il7, Zfp68, Ca3, Slc38a10, Lin7a, Anxa7, Saraf, Pabpc4, Ltbp4, Bri3bp, Usp2, PRSS43, Atp2b2, Ica1, Tyms,
R3hdm2, Tspyl2, Wsb1, Psat1, Crem, Phgdh, Itga5, Ttk, Trim54, LOC102554026, Cgref1, Uggt1, Plpp5, Neu2, Plcxd2, Sult2b1, Ccdc134, Pck2, Cln6, Retreg1, Gstm4, Rfc4, Manba, Aldh1a1, Cxcl12,
Zfp275, Asns, Ccl26, Tubb6, Stac3, Mlec, Zwilch, Wee1, Sema3c, Ccdc92, C8h11orf65, Ca2, Amotl2, Kifc1, Hsd17b6, Duoxa1, Slc25a10, Sez6, Gnai3, Chchd6, Nrep, Lrtm2, Slco1a6, Slc6a9, Cdh13,
Gnmt, Sec14l2, Insig2, Susd2, Pla2g2d, Oaf, Lgals2, Nudt18, Brcc3-ps7, Edem2, Ccne2, Sik3, Reep5, Nlk, Cdca5l1, Popdc2, Odf2l, Tspan33, Slc66a3, Inhba, Acot2, Abcc2, Hs2st1, Enpp5, Pdia6,
LILRB4A, Gabbr1, Racgap1, Tmed3, Gstp1, Fgf1, LOC100360470, Cds1, Pbk, Pde4b, Flvcr2, Gpt2, Tle3, Lox, H1f0, Lcn2, Tc2n, Dusp1, Asb5, Adh4, Magee1, Ccdc34, Slc35c2, Gsta3, Rrm1,
Tmem79, Epcam, Cyp2j3, Psmc6, Hm13, Mcm7, Asah1, Ldhd, Cdc20, H6pd, Tusc3, Slc39a11, Spc25, Cyp1a1, Sack1d, Tpd52l1, Shf, Snx10, Paqr9, Fkbp11, Dnajb11, Smc6, Atad2, Ube2k, Mcm4,
Nucb2, Armcx3, Atf5, Chpt1, Rab3d, Nipal2, Kif11, Ergic2, Slc22a8, Zfp367, Pvr, Ppp2r1b, Ccna2, Cyp1a2, Gaa, Opn3, Cd46, Thnsl1, Aplp1, Akr7a3, Hmgn3, Cyp2d4, Qpctl, Thyn1, Dap,
Esm1
